Organism: Homo sapiens
Source: Enrichr library Proteomics Drug Atlas 2023
Set type: proteins whose abundance changes after treatment with a compound
Resource: https://www.nature.com/articles/s41587-022-01539-0

Up-regulated or higher (140):
- PLOD2 (procollagen-lysine,2-oxoglutarate 5-dioxygenase 2)
- UBN1 (ubinuclein 1)
- MAPKAPK5 (MAPK activated protein kinase 5)
- P4HA1 (prolyl 4-hydroxylase subunit alpha 1)
- TAF1L (TATA-box binding protein associated factor 1 like)
- ADIRF (adipogenesis regulatory factor)
- CCDC18 (coiled-coil domain containing 18)
- AACS (acetoacetyl-CoA synthetase)
- KIF21B (kinesin family member 21B)
- PDCD4 (programmed cell death 4)
- ELF3 (E74 like ETS transcription factor 3)
- TPM1 (tropomyosin 1)
- TGFB1I1 (transforming growth factor beta 1 induced transcript 1)
- DIPK1A (divergent protein kinase domain 1A)
- MCRIP1 (MAPK regulated corepressor interacting protein 1)
- FDFT1 (farnesyl-diphosphate farnesyltransferase 1)
- ATP9A (ATPase phospholipid transporting 9A)
- SCD (stearoyl-CoA desaturase)
- FZR1 (fizzy and cell division cycle 20 related 1)
- PFKFB1 (6-phosphofructo-2-kinase/fructose-2,6-biphosphatase 1)
- FAM13A (family with sequence similarity 13 member A)
- CBY1 (chibby 1, beta catenin antagonist)
- TATDN2 (TatD DNase domain containing 2)
- PAQR4 (progestin and adipoQ receptor family member 4)
- JPT1 (Jupiter microtubule associated homolog 1)
- YBX3 (Y-box binding protein 3)
- GALNT5 (polypeptide N-acetylgalactosaminyltransferase 5)
- ALPK3 (alpha kinase 3)
- AADAT (aminoadipate aminotransferase)
- BRD10 (bromodomain containing 10)
- TMEM179B (transmembrane protein 179B)
- AREL1 (apoptosis resistant E3 ubiquitin protein ligase 1)
- VSNL1 (visinin like 1)
- ALDOC (aldolase, fructose-bisphosphate C)
- NDRG1 (N-myc downstream regulated 1)
- ZNF367 (zinc finger protein 367)
- ZNF428 (zinc finger protein 428)
- TMEM39A (transmembrane protein 39A)
- WNT16 (Wnt family member 16)
- BTG3 (BTG anti-proliferation factor 3)
- SIMC1 (SUMO interacting motifs containing 1)
- GPR161 (G protein-coupled receptor 161)
- NDUFAB1 (NADH:ubiquinone oxidoreductase subunit AB1)
- ADCY10 (adenylate cyclase 10)
- KMT2B (lysine methyltransferase 2B)
- FBXO33 (F-box protein 33)
- PTMS (parathymosin)
- BDH2 (3-hydroxybutyrate dehydrogenase 2)
- PRR14L (proline rich 14 like)
- GON7 (GON7 subunit of KEOPS complex)
- ZCCHC24 (zinc finger CCHC-type containing 24)
- ETNK2 (ethanolamine kinase 2)
- TTLL4 (tubulin tyrosine ligase like 4)
- TOB2 (transducer of ERBB2, 2)
- KDM5B (lysine demethylase 5B)
- MIF (macrophage migration inhibitory factor)
- B3GNT3 (UDP-GlcNAc:betaGal beta-1,3-N-acetylglucosaminyltransferase 3)
- PRKCH (protein kinase C eta)
- ABCA13 (ATP binding cassette subfamily A member 13)
- ZNF280B (zinc finger protein 280B)
- SYDE1 (synapse defective Rho GTPase activating protein 1)
- ERI1 (exoribonuclease 1)
- IKBKG (inhibitor of nuclear factor kappa B kinase regulatory subunit gamma)
- TMSB10 (thymosin beta 10)
- PHC1 (polyhomeotic homolog 1)
- ARHGEF37 (Rho guanine nucleotide exchange factor 37)
- TPM2 (tropomyosin 2)
- RAB19 (RAB19, member RAS oncogene family)
- ZFYVE1 (zinc finger FYVE-type containing 1)
- KDM4B (lysine demethylase 4B)
- SETD6 (SET domain containing 6, protein lysine methyltransferase)
- TMEM222 (transmembrane protein 222)
- CEP89 (centrosomal protein 89)
- KDM3A (lysine demethylase 3A)
- RUNDC1 (RUN domain containing 1)
- CASP10 (caspase 10)
- ATF7 (activating transcription factor 7)
- USP48 (ubiquitin specific peptidase 48)
- DBF4 (DBF4-CDC7 kinase regulatory subunit)
- COQ10B (coenzyme Q10B)
- MSANTD2 (Myb/SANT DNA binding domain containing 2)
- PSAP (prosaposin)
- CCDC88C (coiled-coil and HOOK domain protein 88C)
- GALT (galactose-1-phosphate uridylyltransferase)
- MKRN1 (makorin ring finger protein 1)
- REV1 (REV1 DNA directed polymerase)
- ACIN1 (apoptotic chromatin condensation inducer 1)
- CALHM2 (calcium homeostasis modulator family member 2)
- S100A14 (S100 calcium binding protein A14)
- TEN1 (TEN1 subunit of CST complex)
- UBAP1 (ubiquitin associated protein 1)
- TMT1A (thiol methyltransferase 1A)
- ATL1 (atlastin GTPase 1)
- ARAP3 (ArfGAP with RhoGAP domain, ankyrin repeat and PH domain 3)
- YDJC (YdjC chitooligosaccharide deacetylase homolog)
- DCLRE1A (DNA cross-link repair 1A)
- ZBTB39 (zinc finger and BTB domain containing 39)
- TPM3 (tropomyosin 3)
- NEK4 (NIMA related kinase 4)
- KDM8 (lysine demethylase 8 (putative))
- ATP5PF (ATP synthase peripheral stalk subunit F6)
- TM7SF2 (transmembrane 7 superfamily member 2)
- HPCAL4 (hippocalcin like 4)
- N4BP2L2 (NEDD4 binding protein 2 like 2)
- DPY30 (dpy-30 histone methyltransferase complex regulatory subunit)
- IP6K2 (inositol hexakisphosphate kinase 2)
- KDM5C (lysine demethylase 5C)
- NUCB2 (nucleobindin 2)
- IFT81 (intraflagellar transport 81)
- UBE2G2 (ubiquitin conjugating enzyme E2 G2)
- MPHOSPH9 (M-phase phosphoprotein 9)
- ATP7A (ATPase copper transporting alpha)
- ANKRD13B (ankyrin repeat domain 13B)
- STMN2 (stathmin 2)
- TOMM5 (translocase of outer mitochondrial membrane 5)
- CCDC82 (coiled-coil domain containing 82)
- PFKFB4 (6-phosphofructo-2-kinase/fructose-2,6-biphosphatase 4)
- MTPN (myotrophin)
- NES (nestin)
- FDX1 (ferredoxin 1)
- CIRSR (corepressor of RBPJ and splicing regulator)
- PSME1 (proteasome activator subunit 1)
- NR2C1 (nuclear receptor subfamily 2 group C member 1)
- TRMT2B (tRNA methyltransferase 2B)
- STMN1 (stathmin 1)
- MEX3C (mex-3 RNA binding family member C)
- UBTD2 (ubiquitin domain containing 2)
- IGFBP3 (insulin like growth factor binding protein 3)
- SOD1 (superoxide dismutase 1)
- MTA1 (metastasis associated 1)
- TPM4 (tropomyosin 4)
- RP2 (RP2 activator of ARL3 GTPase)
- LGALSL (galectin like)
- PHF1 (PHD finger protein 1)
- PARP9 (poly(ADP-ribose) polymerase family member 9)
- ENY2 (ENY2 transcription and export complex 2 subunit)
- BLOC1S2 (biogenesis of lysosomal organelles complex 1 subunit 2)
- FBXL19 (F-box and leucine rich repeat protein 19)
- S100A6 (S100 calcium binding protein A6)
- ANP32A (acidic nuclear phosphoprotein 32 family member A)

Down-regulated or lower (149):
- SELENOK (selenoprotein K)
- CCNQ (cyclin Q)
- TMPPE (transmembrane protein with metallophosphoesterase domain)
- SGMS2 (sphingomyelin synthase 2)
- PPP1R13B (protein phosphatase 1 regulatory subunit 13B)
- FZD7 (frizzled class receptor 7)
- F8 (coagulation factor VIII)
- MICOS10 (mitochondrial contact site and cristae organizing system subunit 10)
- NOLC1 (nucleolar and coiled-body phosphoprotein 1)
- CYP24A1 (cytochrome P450 family 24 subfamily A member 1)
- CNEP1R1 (CTD nuclear envelope phosphatase 1 regulatory subunit 1)
- ECI1 (enoyl-CoA delta isomerase 1)
- SNX10 (sorting nexin 10)
- NAT14 (N-acetyltransferase 14 (putative))
- SLC7A2 (solute carrier family 7 member 2)
- GGPS1 (geranylgeranyl diphosphate synthase 1)
- EME1 (essential meiotic structure-specific endonuclease 1)
- HAUS4 (HAUS augmin like complex subunit 4)
- RHOB (ras homolog family member B)
- FAM199X (family with sequence similarity 199, X-linked)
- SHQ1 (SHQ1, H/ACA ribonucleoprotein assembly factor)
- COL1A2 (collagen type I alpha 2 chain)
- CCNE2 (cyclin E2)
- APOB (apolipoprotein B)
- ARHGAP22 (Rho GTPase activating protein 22)
- MPV17L2 (MPV17 mitochondrial inner membrane protein like 2)
- PRRG1 (proline rich and Gla domain 1)
- FBXO45 (F-box protein 45)
- BICRA (BRD4 interacting chromatin remodeling complex associated protein)
- TNFRSF10D (TNF receptor superfamily member 10d)
- SCD5 (stearoyl-CoA desaturase 5)
- PWWP3A (PWWP domain containing 3A, DNA repair factor)
- SLC26A6 (solute carrier family 26 member 6)
- EXTL3 (exostosin like glycosyltransferase 3)
- KLK6 (kallikrein related peptidase 6)
- SETD5 (SET domain containing 5)
- RASSF5 (Ras association domain family member 5)
- CYP4F22 (cytochrome P450 family 4 subfamily F member 22)
- COX10 (cytochrome c oxidase assembly factor heme A:farnesyltransferase COX10)
- TAF11 (TATA-box binding protein associated factor 11)
- NRIP1 (nuclear receptor interacting protein 1)
- ABHD13 (abhydrolase domain containing 13)
- RFXAP (regulatory factor X associated protein)
- ERN1 (endoplasmic reticulum to nucleus signaling 1)
- IFI30 (IFI30 lysosomal thiol reductase)
- MTSS2 (MTSS I-BAR domain containing 2)
- TACSTD2 (tumor associated calcium signal transducer 2)
- RABGGTB (Rab geranylgeranyltransferase subunit beta)
- DGKH (diacylglycerol kinase eta)
- ELL3 (elongation factor for RNA polymerase II 3)
- RMI2 (RecQ mediated genome instability 2)
- SELENOW (selenoprotein W)
- DEPDC7 (DEP domain containing 7)
- TRPM7 (transient receptor potential cation channel subfamily M member 7)
- NIPA2 (NIPA magnesium transporter 2)
- TCP11L1 (t-complex 11 like 1)
- ETV3 (ETS variant transcription factor 3)
- PCGF5 (polycomb group ring finger 5)
- APEX2 (apurinic/apyrimidinic endodeoxyribonuclease 2)
- PHLPP1 (PH domain and leucine rich repeat protein phosphatase 1)
- ADARB1 (adenosine deaminase RNA specific B1)
- TUBAL3 (tubulin alpha like 3)
- KCNN4 (potassium calcium-activated channel subfamily N member 4)
- EPHB3 (EPH receptor B3)
- SVBP (small vasohibin binding protein)
- KEAP1 (kelch like ECH associated protein 1)
- SFMBT1 (Scm like with four mbt domains 1)
- DBNL (drebrin like)
- CCNE1 (cyclin E1)
- ZNRF1 (zinc and ring finger 1)
- F3 (coagulation factor III, tissue factor)
- UCHL5 (ubiquitin C-terminal hydrolase L5)
- MAP3K9 (mitogen-activated protein kinase kinase kinase 9)
- ATP6V0D1 (ATPase H+ transporting V0 subunit d1)
- NDFIP2 (Nedd4 family interacting protein 2)
- LRRC58 (leucine rich repeat containing 58)
- MAPDA (N6-Methyl-AMP deaminase)
- ZNF580 (zinc finger protein 580)
- STK36 (serine/threonine kinase 36)
- LIN7A (lin-7 cell polarity scaffold A)
- KAZN (kazrin, periplakin interacting protein)
- PLEC (plectin)
- MYORG (myogenesis regulating glycosidase)
- EIF3K (eukaryotic translation initiation factor 3 subunit K)
- RPLP1 (ribosomal protein lateral stalk subunit P1)
- IFRD1 (interferon related developmental regulator 1)
- USP1 (ubiquitin specific peptidase 1)
- SUCO (SUN domain containing ossification factor)
- TMEM263 (transmembrane protein 263)
- SYK (spleen associated tyrosine kinase)
- TPK1 (thiamin pyrophosphokinase 1)
- EIF2B4 (eukaryotic translation initiation factor 2B subunit delta)
- TMEM147 (transmembrane protein 147)
- ALG1 (ALG1 chitobiosyldiphosphodolichol beta-mannosyltransferase)
- NOCT (nocturnin)
- TMEM168 (transmembrane protein 168)
- EEF1AKMT2 (EEF1A lysine methyltransferase 2)
- MMAA (metabolism of cobalamin associated A)
- SYTL3 (synaptotagmin like 3)
- ATP9B (ATPase phospholipid transporting 9B)
- PET117 (PET117 cytochrome c oxidase chaperone)
- COPS4 (COP9 signalosome subunit 4)
- ASNSD1 (asparagine synthetase domain containing 1)
- SYNGR2 (synaptogyrin 2)
- SLC26A2 (solute carrier family 26 member 2)
- MBOAT2 (membrane bound glycerophospholipid O-acyltransferase 2)
- NFKBIL1 (NFKB inhibitor like 1)
- CLK4 (CDC like kinase 4)
- BAK1 (BCL2 antagonist/killer 1)
- WDR83 (WD repeat domain 83)
- ZC4H2 (zinc finger C4H2-type containing)
- MYO3A (myosin IIIA)
- VPS37C (VPS37C subunit of ESCRT-I)
- ZNF7 (zinc finger protein 7)
- POTEE (POTE ankyrin domain family member E)
- GNPTAB (N-acetylglucosamine-1-phosphate transferase subunits alpha and beta)
- MCM10 (minichromosome maintenance 10 replication initiation factor)
- MARCHF6 (membrane associated ring-CH-type finger 6)
- RIN3 (Ras and Rab interactor 3)
- SOCS2 (suppressor of cytokine signaling 2)
- DUSP5 (dual specificity phosphatase 5)
- B4GALT7 (beta-1,4-galactosyltransferase 7)
- CPAP (centrosome assembly and centriole elongation protein)
- FBRSL1 (fibrosin like 1)
- SCAI (suppressor of cancer cell invasion)
- APBB1 (amyloid beta precursor protein binding family B member 1)
- NAA20 (N-alpha-acetyltransferase 20, NatB catalytic subunit)
- NUMBL (NUMB like endocytic adaptor protein)
- ZNF417 (zinc finger protein 417)
- UNC80 (unc-80 subunit of NALCN channel complex)
- NUTF2 (nuclear transport factor 2)
- ARHGEF17 (Rho guanine nucleotide exchange factor 17)
- ZNF691 (zinc finger protein 691)
- ASB1 (ankyrin repeat and SOCS box containing 1)
- BMPR1B (bone morphogenetic protein receptor type 1B)
- CUL9 (cullin 9)
- PTPRD (protein tyrosine phosphatase receptor type D)
- POP5 (POP5 ribonuclease P/MRP subunit)
- RPS27A (ribosomal protein S27a)
- MYO1G (myosin IG)
- MPND (MPN domain containing)
- GUCD1 (guanylyl cyclase domain containing 1)
- ZRSR2 (zinc finger CCCH-type, RNA binding motif and serine/arginine rich 2)
- IPPK (inositol-pentakisphosphate 2-kinase)
- CCDC127 (coiled-coil domain containing 127)
- CCAR2 (cell cycle and apoptosis regulator 2)
- OTUB2 (OTU deubiquitinase, ubiquitin aldehyde binding 2)
- SUPT4H1 (SPT4 homolog, DSIF elongation factor subunit)
- CST6 (cystatin E/M)

Set: Dapagliflozin
